# Arid1b (DataSet_11_317)

Organism: Mus musculus
Source: KnockTF
Method: differential expression after knockdown or knockout of a transcription factor or cofactor; direction is not given

Most changed genes, in the source's order (500):
Ddx3y, Gprasp2, Serpina11, Fgf10, Hormad2, Prdm16, Pik3c2g, Nutm1, Unc5c, Hspb3, Il5ra, Gm9926, Capn11, Ppp1r9a, Slc47a1, Zfp951, Gm10677, Cd40, Esrrg, Hydin, Prg3, Tnip3, Atf7ip2, Rbp4, Apbb1,
Xist, 6720468P15Rik, Spry4, Ces1d, Klrb1b, D430019H16Rik, Pcdh7, Scn2b, Capn13, Dmrtb1, Ikzf2, Dgki, Ndnf, Gcnt4, Rgma, Ptchd1, Rasgef1a, Cd209a, Angptl3, Cd74, Mir5107, Aldh1l1, Vmn2r26, Lifr, Airn,
Kctd14, Erc2, Angptl2, H2-Aa, Zfp345, Clec4b1, Etv4, Slc15a2, C2cd4a, Ephb2, Prg2, Eps8l2, Ranbp17, Slamf7, Tmem215, Igf2r, A630019I02Rik, Upb1, Csmd1, Rhobtb3, Ptprh, Fras1, Plekhg4, Chl1, Pdgfrl,
Hmgn3, Skint3, Kmo, H2-Eb1, Nkain1, 5830444B04Rik, B230206H07Rik, Oosp1, Hba-a2, Hba-a1, Grid1, 4930407I10Rik, Hoxb13, Atp6ap1l, Unc80, Xlr, Rnf150, Slitrk6, 1700003E16Rik, Tsix, E330013P04Rik, Clec9a, Pcdhac2, Cmya5, Des,
Sncaip, Ripk4, Tnxb, Pm20d1, Best3, Serpinb10, Adam19, Nr1i2, Tex15, Nhlrc4, St8sia1, Gramd2b, Ciita, Gadl1, Stxbp6, Rem1, Hpse2, Abcg2, Cnn3, Cftr, Cadm1, Mapk11, Abca6, Fat1, Sdc1,
Rbfox2, Rtn1, Trpa1, Cd28, Ndrg2, Stac, Oas1g, Irf4, Dcaf12l1, Klhl30, Fmn1, E230016K23Rik, Tspan33, Mkx, Lilra5, Tmem178, Mir1903, Mgl2, Cx3cr1, Sel1l3, Ccr7, Clec4a1, Tfpi, Hs3st1, Gm20554,
Zfp36l3, Akr1c13, Ccnd2, Slamf1, Hepacam2, Sirpb1b, Cyp4f39, Pi15, S100a4, Chst10, Sirpb1a, Cadm3, 1700001J03Rik, Dpep2, Slc9a7, Lpo, Nrp1, Prkcz, Gstm2, Dpep3, Rnd3, Smoc1, Col19a1, Vcam1, Six4,
Fads3, Lpcat2, Ppargc1a, Nog, Lipg, Hbb-b2, 5430437J10Rik, Mtus2, Dock7, Ifi205, Mboat2, Pros1, Etv5, Aspa, Abca9, Trem2, BC049352, Tspan18, Themis, Hspa12a, Vmn2r1, Chit1, Oaz3, Synpo2, Akr1e1,
Rapgefl1, Ccr10, Batf3, Sulf2, Fn1, Hnmt, Pcdha1, Dcstamp, F630206G17Rik, Ccdc149, Tchh, Ankrd63, Rasal1, Nmur1, Gm5431, Pmp22, H2-Q8, H2-Q6, Il13ra1, Pcdha2, Ube2d2b, Pcdha10, Arhgap28, Pcdhac1, Rbm24,
Il6st, S100a6, Pid1, Akr1c12, Arhgap22, Slc13a5, Gpr161, 9330179D12Rik, Fhdc1, Cmah, Tnfsf9, Kif21a, Ifitm3, Colec12, Pcdha5, Pcdha11, Pcdha6, Pcdha4, Pcdha12, Pcdha3, Pcdha9, F3, Pcdha7, Pcdha8, F630042J09Rik,
Vwf, Bach2, H2-Q7, H2-Q9, Klf4, Sdsl, Unc93a, Siglech, Nedd4, Clec2g, Mir24-1, Dner, Spta1, Rab30, Cplx2, Naaa, Mir3962, B3gnt5, Wfdc18, AU022793, F9, Aox1, Ica1, Dio2, Ccr6,
Postn, Ednrb, Hivep2, Hapln4, Or5m9, Pcdhb3, Tmem176b, Frmd4b, Celf6, Adam11, Plxnb2, Ctnnd2, Entrep1, Acvr1, Scube1, Hao1, Ccr2, Gm15987, Slc4a3, Ssc5d, Cyp26b1, Ccdc85a, D6Ertd527e, Upk1b, Ampd1,
Kif5a, Sgsm1, Bcl11a, Epha2, Hbb-b1, Prr5l, Ccnd1, Cd163, Il1r2, Tspan7, Gem, Speg, Nwd1, Cdh17, Esx1, Vipr2, Galnt9, Chst3, Mir3074-1, Glyat, Ppp1r14a, Rnf122, Galnt14, Fcrl2, 4933431G14Rik,
Pdgfb, 2610037D02Rik, Prss30, Ddx60, Sirpd, Rnase6, Tmem176a, Rtn4rl1, Gpr156, Sox8, Tnni1, Tubb3, Tslp, Fam217a, Tlr11, Igfals, Gm525, Kynu, Jakmip1, Clec10a, Ptgfrn, Il1r1, Cd22, Trim29, Tmem151b,
Spats2, Calml4, Tdrd5, Kirrel2, Ifi203, Slc34a1, Abhd6, Lmo1, Zc3h12d, Phf11a, Gja10, Ace, Slc32a1, Dab1, Cep112, Bmal2, Wfdc15a, Prss22, Ccl28, Gm5820, Xdh, Rasa4, Nlrp3, Rgl3, Klri2,
Scin, Igsf9, Myom3, Egfem1, Fam167a, St6gal1, Zbtb16, Gjc1, Slc4a1, Gm13710, Ahnak, Serpinf2, Nid2, Arpp21, Irgc, P2rx6, Oas1h, Ncmap, Gm6567, Zmynd12, Shroom2, 2210416O15Rik, Plxdc1, Fam135a, Cd24a,
Gm4961, Zfp36l1, Cxadr, Pcdhb2, E130310I04Rik, Pip5k1b, Rassf10, Dock9, Prune2, Slc44a1, Adrb1, Dnm1, Rnase10, Spon2, Tnfsf8, Trpm1, Six1, Slc14a1, Enho, D930028M14Rik, Grhl3, Gm5086, Hook1, P2rx3, Ascl2,
8430423G03Rik, Oxtr, Cables1, Slamf9, Tbc1d9, Gm6416, H2-Ab1, Ifitm1, Il7r, Krt80, Pkd2, Atf3, Mylk, Qrfp, Cpa6, Etl4, Ckb, Cd200r2, Pdlim3, Pcdhb7, Fxyd2, Rgs5, 2310008N11Rik, Adam6b, Megf10,
Inpp4b, L1cam, B4galt4, Nrxn2, Abcb1b, Dach1, Acaa1b, Nhsl1, Tmc7, Serinc2, Pdzd4, Mir1901, D630003M21Rik, Fam20c, Tlr13, Tmem171, Dpp4, Slc45a3, Osbp2, Prickle1, H2-Q5, Itgax, Cd40lg, Pcbd1, Retnlg,
Klf2, Adora2b, Clec1a, Fam20a, Ms4a8a, Adam2, Kcnh7, Slc35f3, P2ry10, Cfh, Plbd1, Arhgef37, Hpse, Pgap1, Edaradd, Kif26b, Rbpms, Lrrc8e, Rhcg, Pcdhb4, Scel, Pacsin1, Rassf6, Klra7, Dsel
